Gene list: Integrated Map Ab Scrnaseq GSE148977 1
Species: Mus musculus
Database: Enrichr library RNAseq Automatic GEO Signatures Mouse
Study: GSE148977
Set type: genes differentially expressed between conditions of a GEO RNA-seq study

Up-regulated or higher (249):
1700025G04Rik, 1700028J19Rik, 1700030C10Rik, 3300002I08Rik, 3830403N18Rik, Abra, AC125149.3, Acvr1c, Acvrl1, Adam15, Adamts14, Akr1c12, Akr1c18, Aldh1l1, Amd-ps3, Ampd3, Ankrd33b, Anks1, Ap2a2, Areg, Arhgap20, Arhgap29, Arhgef17, Arid3b, Asb2,
Atp8a1, Atp8b2, B230217C12Rik, Basp1, Bicral, Brdt, Btc, C1qtnf12, C1qtnf9, Cacna1s, Cadm4, Camk2n1, Cap2, Capn3, Card9, Cavin1, Ccr8, Cd4, Chd5, Chl1, Cish, Ckb, Clnk, Clstn3, Ccr4,
Coxfa4l3, CR936839.1, Crem, Crhbp, Crispld2, Ctif, Cyp2d22, D6Ertd527e, Dbndd1, Dbndd2, Ddr1, Dmrta2, Dnase1l2, Dusp5, Edaradd, Eef1akmt3, Efna4, Eif2ak4, Elavl3, Enc1, Epb41l1, Epcip, Ephx4, Erdr1x, Espn,
Esrrg, F13a1, Fam186b, Fam227b, Flt3l, Fyn, Fzd3, Gadd45b, Gas7, Gata3, Gatm, Gfra1, Gipr, Gjb2, Glt28d2, Gm10243, Gm10548, Gm13474, Gm14172, Gm17235, Gm17981, Gm21983, Gm3194, Gm3383, Gm3468,
Gm3512, Gm3558, Gm3667, Gm4956, Gm5134, Gm7972, Gm9311, GM9812, Gm9821, Gna14, Gpnmb, Gpr146, Gpr153, Gpr183, Gpr65, Gpt2, Gria2, H2-T24, Hemk1, Hmga1, Hpn, Ifi205, Ifih1, Igfbp4, Igha,
Ighg2b, Igsf23, Il6ra, Ilrun, Insm2, Itgb3, Itm2a, Jchain, Kansl2-ps, Kctd14, Khdrbs3, Klhl10, Klra5, Lalba, LHFP, Lmna, Lnx1, Lrrn4, Lrrc19, Ltk, Ly6c1, Maml2, Map1b, Mboat1, Mink1,
Mitf, Mmp9, Mn1, Myadm, Myl4, Myo6, Mzf1, Nabp1, Ncmap, Ncoa7, Ncr1, Nostrin, Optc, Oxgr1, P2ry12, P2ry14, Padi1, Pate4, Pcna-ps2, Pcyt1a, Pde10a, Pdlim4, Peli3, Pkd1l3, Pla2g4f,
Plch1, Plekhb1, Proca1, Ptgir, Pyroxd2, Rcan3, Rhpn2, Rnf169, Rpl35a-ps2, Rpl35a-ps3, Rpl35a-ps4, Rpl35a-ps6, Rprm, Rps2, Rps2-ps9, Rsad2, Rsu1, Sall2, Samhd1, Sbspon, Scrn3, Selp, Sgms1, Skil, Slc16a10,
Slc38a8, Slc7a4, Smoc1, Snx31, Sp6, Spef2, St3gal2, St8sia6, Stard9, Stau2, Stk39, Sult1a1, Sult6b1, Synj2, Sytl2, Tbc1d12, Tbc1d16, Tceal1, Tesc, Tex26, Tgfb2, Thsd7a, Tmem254, Tmem53, Tmem64,
Tnfrsf18, Tnfrsf21, Tnfrsf25, Tnfrsf4, Tox3, Tram2, Trat1, Trav7n-6, Trio, Tslp, Tyro3, Unkl, Vill, Vipr1, Vmn2r87, Wdr49, Wwc1, Xlr3b, Zbtb7b, Zfp106, Zfp281, Zfp467, Zfp820, Zng1

Down-regulated or lower (250):
Bend4, Pde2a, Mapre2, Pbx4, Mid1ip1, Rps2-ps6, Hey1, Qrfp, Xdh, Erich6, Slco5a1, H2-T13, Zfp768, Klhdc2, Galnt2, Glipr2, Vldlr, Arpin, Prrg4, Vash1, H2-T10, Hhex, Tent5a, Fgl2, Tmem163,
Ccdc102a, Apbb1, Slc35f2, Tnfsf14, Kcnj8, Mab21l2, Tagln2, Kcnc1, Dpp4, Tubb2b, Slurp1, Fcmr, Ppp3cc, Htra3, Ptpn5, Plcg2, Metrnl, Reep1, Trdv2-1, Cxcr3, Snrpn, Hrh4, Bicdl2, Niban1, Crtam,
Myo1f, Zfp760, Matk, Rbpms, Avpr1a, Hic1, Adgrg5, Hk2, Gm28042, Nkg7, Lcn10, Slc15a2, Eng, Prss23, Gprin3, Snx9, Scel, Gm5819, Lag3, Trps1, Slc26a10, Me1, Slamf7, Cxxc5, Klra9,
Slit3, Vmn2r85, Chek1, Pou2af1, Snai3, Fgf8, Plekho1, Ppp1r1b, Gpm6b, Poc1a, Ttll3, Trim3, Acsbg1, Ighd, B2m, Plxna3, Pdpk1, Epdr1, Slc14a1, Drc1, Hoxa3, Kctd15, Ddc, Gria3, Anxa1,
Fcrl1, Klrd1, Il2rb, Myo1e, Cramp1, Gpr55, Prss50, Klrb1c, Zcchc18, Bsn, Golm1, Vat1, Rnd2, Coro2a, Rpl21-ps6, Cep250, Zfp239, Trim47, Kit, Trnp1, Spin2c, Trgc2, H2bc12, Ggt1, Rnf144a,
Gm13285, Cxcr6, Cdc42ep1, Jaml, Gm8451, Sqor, Tcea2, Klhl14, Aqp3, Adam19, Rhob, H2ac4, Atrnl1, Gm12185, Klra4, Cd79b, Reck, Klf9, Sidt1, Gm43064, Smpdl3a, Pth1r, Pear1, H3c2, Txnrd3,
Orai3, Rps2-ps10, Clcf1, Slc35f5, Fbxo27, Olig3, H2-T5, Atp8b4, Egr4, Ehd1, Large2, Steap3, Magee2, Fam185a, H2-T3, Ahnak, Dpy19l1, Npb, Cpeb1, Cacna2d2, Evi2a, Eif3j1, Cd8a, Arl4d, Dbn1,
Pheta2, Fbln2, C1qtnf6, Lyl1, Ly6c2, Itgb8, Trgc3, Glo1, Mixl1, Sox5, Mdfic, Mctp1, Ms4a4c, Cyp4f41-ps, Rab3il1, Klrb1a, Apol11b, Fuca2, Rpusd2, Ccr10, Slc4a8, Tubb3, Crppa, Nrp2, Eomes,
Alcam, Scpep1, Akr1b8, Usp11, Zbtb16, Samd3, Tbx21, Bpi, Aifm2, Ctsw, Tnni1, Smim33, H2-Q6, Trf, Appl2, Mst1, Haao, Slc26a11, Spata6l, Rragd, Endod1, Cst7, Aldh3b1, Sema7a, Slc28a2,
Art2b, Tspan9, Chadl, Exo1, Stab2, Rasgef1a, Ptprj, Runx3, Cd160, Gcnt1, Tbc1d31, Gm15385, Bmf, Susd2, Sdc1, Ccdc80, Trpm1, Gm15280, Adamtsl2, Abhd15, Neurl2, Selenbp1, Gm18537, Itgae, Cd72
